# SLC30A4

Organism: Homo sapiens
Source: Harmonizome dataset LINCS L1000 CMAP CRISPR Knockout Consensus Signatures
Set type: gene perturbation
Association: gene-gene associations by differential expression of gene A following perturbation of gene B
Measurement: gene expression by L1000 assay

solute carrier family 30 (zinc transporter), member 4. Zinc is the second most abundant trace metal in the human body. It is an essential element, serving both a structural role, as in the formation of zinc fingers in DNA-binding proteins, and a catalytic role in metalloenzymes, such as pancreatic carboxypeptidases (e.g., MIM 114852), alkaline phosphatases (e.g., MIM 171760), various dehydrogenases, and superoxide dismutases (e.g., MIM 147450). SLC30A4, or ZNT4, belongs to the ZNT family of zinc transporters. ZNTs are involved in transporting zinc out of the cytoplasm and have similar structures, consisting of 6 transmembrane domains and a histidine-rich cytoplasmic loop (Huang and Gitschier, 1997 [PubMed 9354792]).[supplied by OMIM, Mar 2008] (NCBI Entrez Gene Database, 7782)

Increased expression (250):
ZDHHC6 POLG2 TMEM158 MMP12 PITPNC1 BCHE DEFA5 PRKCA FOXF1 KIF20A HMGB2 PCP4 AGPAT5 ADAMDEC1 HS2ST1 POLE2 USP7 CXCL9 SLC37A4 CCNB2 SATB2 KCNN2 CDC20 PTTG1 DEFA6
FABP1 BEX1 CPVL DEK TCEAL2 MCTP1 MPPED2 SUCLG2 DUT CDCA4 ACSL5 ARL6IP1 CNR1 ANP32E NES ZBED8 CCNA2 CLCA1 ENO2 MGP CD2 CADM1 EFNB2 GNAS SERPINA1
SLC22A4 DPYD CD200 PRC1 IMPDH2 PDIA3 SCRG1 MTARC1 GPR183 DLGAP5 TMX1 SLC26A2 CEP55 TIMM22 NSL1 CHI3L1 ANP32A APOC3 PDE4D FXYD6 PASK NUSAP1 NTS PSRC1 TM9SF3
ZBTB38 DDOST RNASE2 CEP15 APOC2 RNASEH2A H2AX THAP12 LARS1 INSIG1 CNOT4 GPM6A SI CENPF HMGB3 OLFM1 SUV39H1 SLC25A15 PCGF2 OIP5 IFRD2 FOXM1 CRLF1 KIF15 MAOB
SRSF1 ACOX2 GPR88 TEX2 GREB1 SCD TFF1 DNAAF2 PLN EFCAB11 HLA-DPA1 GINS2 REG3A TMEM176A PDE8B COQ2 H2AZ1 CDKN2C ALDH6A1 ISOC1 CDKN3 DBF4 TMEM38B MS4A3 KIF11
TNC SERPINE2 MEN1 TRPS1 DET1 NUCKS1 GINS1 ANP32B CPS1 FBXO5 PBX1 RBMX HMGN5 JADE2 PCLAF SLC24A3 SNCA CYC1 TOX PTK2 BCL2A1 CDC25C ARB2A DYNC1LI2 GTSE1
CEP70 SSX2IP KCNN4 KIF14 TRIP13 F8 OLFM4 MTTP PPIB RNF130 ERLIN2 PPT1 ODC1 LUC7L3 ADCY2 CCR5 GRIA2 PRDX2 MRTFB SLC16A1 MTMR11 UGT2B17 PEX12 RPRD1A PLOD2
PTDSS1 CCDC47 HEY1 ELOVL2 RAD21 UBL3 CCNF ELOVL6 TAF9B LTA4H REEP1 PRUNE2 SETD6 NUDT21 CAPN6 SYNM NME4 MED1 NUDT6 AURKA TRMT5 TMEM106C LRRC49 AKT3 NETO2
PRKD1 AGO2 HS3ST3A1 ARL3 SLC2A4RG MRPS16 SCG5 UBXN2B BCL2 ACP6 SALL1 CDH2 BIRC5 UGT2A3 TUBB2A ING3 TMEM176B MAP2K6 GARS1 UNC119B CCKBR LOC730101 CD69 CPE CHN2
VDAC3 AGPAT1 KIF1B ITGB3BP ESD VANGL1 RPS5 COL4A6 PKIA SFPQ HADHA STON1 CYP3A5 CD40 NCKIPSD AMZ2 GPM6B GPR37 CTNNA2 PLPP3 GANAB KCNG1 TMEM14A NDP SEC23A

Decreased expression (250):
IFI6, SLPI, MX1, CASP2, ISG15, CASP10, ATF3, S100A9, IFI27, GPRC5A, RND3, EIF5A, CRYAB, DEFB1, TACSTD2, IRF7, IFIT1, AQP3, CDKN1A, ECM1, IFIT3, TUFT1, THBS2, CEACAM6, IFI44L,
TNFSF10, FBLN2, HSPA1A, JUP, LCN2, DCN, PDZK1IP1, XIC, CRK, PERP, IFI44, S100A7, HMOX1, KLK10, EEF1A2, AZGP1, SYNGR3, RSAD2, XAF1, MALL, TRIM22, SPRR1A, TFPI2, CLCA2, SCGB2A2,
SCGB1D2, HSPA6, SPRR2B, SPRR1B, KRT17, GADD45A, PI3, ANXA4, HERC6, BICC1, DUSP5, H2AC6, FBLN1, KRT23, CXCL8, KLK11, H2BC5, SAMD9, MTCL1, SLC1A1, DNMT3A, ELF3, SERPINB2, EGFL6, MGLL,
TBC1D9, IFITM1, S100A8, SP110, ADM, MX2, SPINT1, PELI1, CYP4B1, CLEC3B, PIP, IER5, PLAAT3, TMEM45A, SGK1, HOPX, OASL, AKR1C2, BIN1, TNNC1, BIRC3, CRISPLD2, AMDHD2, ISG20, IGF2BP3,
MZB1, AKR1C1, PPL, GSTP1, COL14A1, OSBPL3, LIMCH1, KRT14, MFAP5, CCN2, DDX21, CST6, NFATC3, CFD, ZMAT3, RHOD, OAS3, POLDIP2, HSPB8, KLF6, CRCT1, F2RL1, PRSS8, SOX4, NXN,
PGGHG, OAS2, LY6D, KRT16, OAS1, HSPH1, TRIM29, SCEL, LY6E, ARMCX3, EPS8L2, NAMPT, GPX2, PYCARD, CD55, H1-2, COXFA4L2, RAB9A, CRISP3, FHL2, NT5E, GJA1, VPS37B, SCUBE2, FABP4,
CFB, TNXB, GDF15, DDX60, COL15A1, LBH, UBE2L6, AKR1B10, CRIP1, EMP1, TUBA4A, IL1RN, PLAAT4, KRT6A, MCL1, GAS6, STX3, OPTN, PFKFB3, FBXW7, SDC1, HERC5, EZR, IFIT2, SPON2,
SLC38A2, IVL, AMOTL2, AEBP1, DAPK1, S100A12, NUTF2, PLXNB2, CYB5A, LAMA2, BHLHE41, OSBPL2, CYB5R1, RRAGC, TRIM38, TRIM16, KLF2, HK2, LYPD3, PARP12, SLC34A2, TGM1, SWAP70, ALOX5, CNN2,
MVP, TRANK1, TSC22D2, POU2AF1, FIS1, ANGPTL2, AREG, SCPEP1, BIK, CDKN1C, STC2, FILIP1L, EIF2S3, RBMS1, G0S2, TCF4, IL1R1, PXDN, KLK5, MMP7, MUC5B, ADIPOQ, COL16A1, ITPR3, PRSS3,
LPAR1, SVEP1, STK38, CD248, MAP1LC3B, DSC2, IFI16, MN1, CLDN7, CCNG2, COL6A3, TFAP2C, FOSB, PLK2, ARHGEF12, TNNC2, IFI35, TAGLN, GLS, SASH1, MYL2, PMAIP1, SYT1, MYO1B, C3

Link: https://ncbi.nlm.nih.gov/gene/7782
